Organism: Homo sapiens
Source: Enrichr library LINCS L1000 Chem Pert
Set type: genes differentially expressed after treatment with a drug or compound
Resource: https://clue.io/

Up-regulated or higher (122):
- CHMP4A (charged multivesicular body protein 4A)
- MELK (maternal embryonic leucine zipper kinase)
- ATF7IP (activating transcription factor 7 interacting protein)
- BCL6 (BCL6 transcription repressor)
- ARHGAP28 (Rho GTPase activating protein 28)
- CYP51A1 (cytochrome P450 family 51 subfamily A member 1)
- DNAJB1 (DnaJ heat shock protein family (Hsp40) member B1)
- ARID1A (AT-rich interaction domain 1A)
- CXCL10 (C-X-C motif chemokine ligand 10)
- RETREG2 (reticulophagy regulator family member 2)
- COPS7B (COP9 signalosome subunit 7B)
- C11orf71 (chromosome 11 open reading frame 71)
- ATXN10 (ataxin 10)
- HERC6 (HECT and RLD domain containing E3 ubiquitin protein ligase family member 6)
- UBE2C (ubiquitin conjugating enzyme E2 C)
- ETAA1 (ETAA1 activator of ATR kinase)
- GADD45A (growth arrest and DNA damage inducible alpha)
- EDA (ectodysplasin A)
- DHRS12 (dehydrogenase/reductase 12)
- OGDH (oxoglutarate dehydrogenase)
- LHFPL6 (LHFPL tetraspan subfamily member 6)
- ANGEL2 (angel homolog 2)
- COPS8 (COP9 signalosome subunit 8)
- APBA1 (amyloid beta precursor protein binding family A member 1)
- DAG1 (dystroglycan 1)
- HES1 (hes family bHLH transcription factor 1)
- AVP (arginine vasopressin)
- PGM1 (phosphoglucomutase 1)
- PTK2B (protein tyrosine kinase 2 beta)
- ITGB4 (integrin subunit beta 4)
- GTF2E2 (general transcription factor IIE subunit 2)
- NPM1 (nucleophosmin 1)
- GOLGA1 (golgin A1)
- SRPK3 (SRSF protein kinase 3)
- PLXNA1 (plexin A1)
- ARIH1 (ariadne RBR E3 ubiquitin protein ligase 1)
- DSG2 (desmoglein 2)
- CCNA2 (cyclin A2)
- MAP3K4 (mitogen-activated protein kinase kinase kinase 4)
- DLGAP2 (DLG associated protein 2)
- RFX1 (regulatory factor X1)
- FRMPD1 (FERM and PDZ domain containing 1)
- GOLGA2 (golgin A2)
- IL13RA1 (interleukin 13 receptor subunit alpha 1)
- CCR1 (C-C motif chemokine receptor 1)
- GYG2 (glycogenin 2)
- PRCP (prolylcarboxypeptidase)
- CLDN15 (claudin 15)
- C1orf35 (chromosome 1 open reading frame 35)
- BAX (BCL2 associated X, apoptosis regulator)
- ZNF451 (zinc finger protein 451)
- ADAMTS3 (ADAM metallopeptidase with thrombospondin type 1 motif 3)
- GHR (growth hormone receptor)
- CORO1A (coronin 1A)
- ITIH3 (inter-alpha-trypsin inhibitor heavy chain 3)
- KCNC3 (potassium voltage-gated channel subfamily C member 3)
- CCDC59 (coiled-coil domain containing 59)
- FAM182B (family with sequence similarity 182 member B)
- NPM3 (nucleophosmin/nucleoplasmin 3)
- ZNF586 (zinc finger protein 586)
- PODXL (podocalyxin like)
- FBXO24 (F-box protein 24)
- TGFB2 (transforming growth factor beta 2)
- DNAH3 (dynein axonemal heavy chain 3)
- XK (X-linked Kx blood group antigen, Kell and VPS13A binding protein)
- ALG8 (ALG8 alpha-1,3-glucosyltransferase)
- GLP1R (glucagon like peptide 1 receptor)
- BMP15 (bone morphogenetic protein 15)
- EMG1 (EMG1 N1-specific pseudouridine methyltransferase)
- RNH1 (ribonuclease/angiogenin inhibitor 1)
- DST (dystonin)
- LTBP4 (latent transforming growth factor beta binding protein 4)
- GPER1 (G protein-coupled estrogen receptor 1)
- COCH (cochlin)
- CCDC144A (coiled-coil domain containing 144A)
- CDK16 (cyclin dependent kinase 16)
- MLLT11 (MLLT11 transcription factor 7 cofactor)
- GNB5 (G protein subunit beta 5)
- DBH (dopamine beta-hydroxylase)
- CXCL11 (C-X-C motif chemokine ligand 11)
- FAH (fumarylacetoacetate hydrolase)
- TBKBP1 (TBK1 binding protein 1)
- FXYD5 (FXYD domain containing ion transport regulator 5)
- COL18A1 (collagen type XVIII alpha 1 chain)
- HSPH1 (heat shock protein family H (Hsp110) member 1)
- EXOG (exo/endonuclease G)
- ORC1 (origin recognition complex subunit 1)
- CA12 (carbonic anhydrase 12)
- CREG1 (cellular repressor of E1A stimulated genes 1)
- KCNQ1 (potassium voltage-gated channel subfamily Q member 1)
- CRISP1 (cysteine rich secretory protein 1)
- GBE1 (1,4-alpha-glucan branching enzyme 1)
- DBR1 (debranching RNA lariats 1)
- DOCK2 (dedicator of cytokinesis 2)
- CHRDL1 (chordin like 1)
- DHRS2 (dehydrogenase/reductase 2)
- COL1A1 (collagen type I alpha 1 chain)
- CUL4A (cullin 4A)
- ALDH7A1 (aldehyde dehydrogenase 7 family member A1)
- ATP6V0A2 (ATPase H+ transporting V0 subunit a2)
- ADAM20 (ADAM metallopeptidase domain 20)
- HTR1B (5-hydroxytryptamine receptor 1B)
- CPN2 (carboxypeptidase N subunit 2)
- CD8B (CD8 subunit beta)
- BIN3-IT1 (BIN3 intronic transcript 1)
- ACOX3 (acyl-CoA oxidase 3, pristanoyl)
- DGCR8 (DGCR8 microprocessor complex subunit)
- PLXNB1 (plexin B1)
- LMAN1 (lectin, mannose binding 1)
- FERMT2 (FERM domain containing kindlin 2)
- PLXDC1 (plexin domain containing 1)
- DHRS7 (dehydrogenase/reductase 7)
- IGHM (immunoglobulin heavy constant mu)
- C2orf72 (chromosome 2 open reading frame 72)
- BCL2 (BCL2 apoptosis regulator)
- SOD2 (superoxide dismutase 2)
- FOSL2 (FOS like 2, AP-1 transcription factor subunit)
- APAF1 (apoptotic peptidase activating factor 1)
- CPNE6 (copine 6)
- AHCYL2 (adenosylhomocysteinase like 2)
- ASIP (agouti signaling protein)
- ISOC1 (isochorismatase domain containing 1)

Down-regulated or lower (138):
EPHA3 H3C8 TSPAN3 STAT5B WASHC3 ZNF79 ITCH RRN3 AQP1 EED ZNF148 ERAP1 APAF1 POLR2E SGF29 FZD8 TAF6 FAM149B1 IL16 LINC00574 RERE CD84 DPH5 ZSCAN12 TP53BP1
CUL9 SMNDC1 NMT1 FBXO11 OGT CASK INTS9 RFC2 CLPP DAXX ALX3 LINC01565 CEP43 P2RY13 CYTH1 PMS2P3 ARHGAP25 GJD2 PCM1 AP2S1 PAN2 ZNHIT6 CYFIP2 CCR7 CTRB2
ATP6V0E2 CISD1 DOP1A FPGT MTCL1 NAV2 ASMT EMC7 CCL18 CMKLR1 GNL3L ZNF232 METRN CHM BAHCC1 BMP7 ADAMTS6 JPT2 GHITM YRDC DIAPH1 GAS2 CDKN1C CDX1 PCLAF
APOBEC1 EIF4G1 SLC19A4P SH3BP5 PPM1H PHKB HERPUD1 JMJD6 DMAC2L HUS1 PNLIPRP1 PREPL ABCF2 CCDC81 MYO1F PGGT1B BIN1 AHI1 ERAP2 IL15 RGS10 ASGR1 CCL22 TBC1D1 IFNA2
HFE NRCAM ZNHIT2 BHLHE40 DDX3X B3GALT1 BEND5 PIGV SHB KRT8P12 ATXN1 DVL2 TUBB6 KBTBD2 HESX1 GNB1 GNPDA1 NCR1 NPAS2 PC ZNHIT3 BLOC1S1 IL1A XBP1 BMP4
CYLD ZNF783 CRYZ ADD3 NALF2 CCDC121 HUNK MOG CES2 AURKA PDE4DIP DDX43 AK4

Gene set: CPC014 HCC515 6H-h7270-10.0
